# CPC006 SKM1 6H-bi 2536-10.0

Organism: Homo sapiens
Source: Enrichr library LINCS L1000 Chem Pert
Set type: genes differentially expressed after treatment with a drug or compound
Resource: https://clue.io/

Up-regulated or higher (144):
- CACNA1D (calcium voltage-gated channel subunit alpha1 D)
- EDEM3 (ER degradation enhancing alpha-mannosidase like protein 3)
- C1QB (complement C1q B chain)
- CCND2 (cyclin D2)
- LPGAT1 (lysophosphatidylglycerol acyltransferase 1)
- C2orf68 (chromosome 2 open reading frame 68)
- ARHGAP28 (Rho GTPase activating protein 28)
- ETV2 (ETS variant transcription factor 2)
- CALU (calumenin)
- DLEC1 (DLEC1 cilia and flagella associated protein)
- MIA2 (MIA SH3 domain ER export factor 2)
- AFTPH (aftiphilin)
- ACTL7B (actin like 7B)
- APOA1 (apolipoprotein A1)
- RETREG2 (reticulophagy regulator family member 2)
- EGFR (epidermal growth factor receptor)
- IFT122 (intraflagellar transport 122)
- RAD50 (RAD50 double strand break repair protein)
- DR1 (down-regulator of transcription 1)
- CYP2C9 (cytochrome P450 family 2 subfamily C member 9)
- ABCB8 (ATP binding cassette subfamily B member 8)
- APMAP (adipocyte plasma membrane associated protein)
- GOLGB1 (golgin B1)
- CDC45 (cell division cycle 45)
- RASGRF1 (Ras protein specific guanine nucleotide releasing factor 1)
- SKP1 (S-phase kinase associated protein 1)
- TAF1A (TATA-box binding protein associated factor, RNA polymerase I subunit A)
- APOC4 (apolipoprotein C4)
- HAUS5 (HAUS augmin like complex subunit 5)
- COL18A1 (collagen type XVIII alpha 1 chain)
- GPC1 (glypican 1)
- RTN3 (reticulon 3)
- CALHM2 (calcium homeostasis modulator family member 2)
- C2orf72 (chromosome 2 open reading frame 72)
- ENSA (endosulfine alpha)
- ATP6V0A1 (ATPase H+ transporting V0 subunit a1)
- GOLGA2 (golgin A2)
- GBE1 (1,4-alpha-glucan branching enzyme 1)
- CLEC4A (C-type lectin domain family 4 member A)
- COPS7B (COP9 signalosome subunit 7B)
- CDKN1C (cyclin dependent kinase inhibitor 1C)
- FOXC2 (forkhead box C2)
- COPZ2 (coat protein complex I subunit zeta 2)
- COL6A3 (collagen type VI alpha 3 chain)
- DSG2 (desmoglein 2)
- CAPN9 (calpain 9)
- ARSD (arylsulfatase D)
- DKC1 (dyskerin pseudouridine synthase 1)
- COQ8B (coenzyme Q8B)
- KLF9 (KLF transcription factor 9)
- ANKRA2 (ankyrin repeat family A member 2)
- SLC19A4P (solute carrier family 19 member 4, pseudogene)
- CFH (complement factor H)
- ATP2B1 (ATPase plasma membrane Ca2+ transporting 1)
- FAM174C (family with sequence similarity 174 member C)
- APOE (apolipoprotein E)
- CALD1 (caldesmon 1)
- FOXN1 (forkhead box N1)
- ANKRD10 (ankyrin repeat domain 10)
- APPBP2 (amyloid beta precursor protein binding protein 2)
- ATAD2 (ATPase family AAA domain containing 2)
- BMP15 (bone morphogenetic protein 15)
- CACTIN (cactin, spliceosome C complex subunit)
- AKAP13 (A-kinase anchoring protein 13)
- DPM2 (dolichyl-phosphate mannosyltransferase subunit 2, regulatory)
- STX1A (syntaxin 1A)
- GOLGA1 (golgin A1)
- CLU (clusterin)
- ASGR2 (asialoglycoprotein receptor 2)
- DPT (dermatopontin)
- PLSCR3 (phospholipid scramblase 3)
- AKR1C3 (aldo-keto reductase family 1 member C3)
- IGFBP1 (insulin like growth factor binding protein 1)
- PRKCQ (protein kinase C theta)
- KXD1 (KxDL motif containing 1)
- DKFZP434A062 (uncharacterized LOC26102)
- ATF4 (activating transcription factor 4)
- PKP3 (plakophilin 3)
- ADGRG1 (adhesion G protein-coupled receptor G1)
- ARPP19 (cAMP regulated phosphoprotein 19)
- RAB3GAP2 (RAB3 GTPase activating non-catalytic protein subunit 2)
- ACTL8 (actin like 8)
- WWC2 (WW and C2 domain containing 2)
- STUM (stum, mechanosensory transduction mediator homolog)
- GNAI3 (G protein subunit alpha i3)
- HS2ST1 (heparan sulfate 2-O-sulfotransferase 1)
- TLCD3A (TLC domain containing 3A)
- CDC14B (cell division cycle 14B)
- LETM1 (leucine zipper and EF-hand containing transmembrane protein 1)
- ODAD2 (outer dynein arm docking complex subunit 2)
- DHTKD1 (dehydrogenase E1 and transketolase domain containing 1)
- ERC2-IT1 (ERC2 intronic transcript 1)
- MYL9 (myosin light chain 9)
- ELOC (elongin C)
- ALOX5AP (arachidonate 5-lipoxygenase activating protein)
- RFC2 (replication factor C subunit 2)
- TAF4 (TATA-box binding protein associated factor 4)
- AURKB (aurora kinase B)
- INTS1 (integrator complex subunit 1)
- GJB3 (gap junction protein beta 3)
- NOX4 (NADPH oxidase 4)
- CEP68 (centrosomal protein 68)
- CD2BP2 (CD2 cytoplasmic tail binding protein 2)
- AAK1 (AP2 associated kinase 1)
- BCL7C (BAF chromatin remodeling complex subunit BCL7C)
- ATP6V0A2 (ATPase H+ transporting V0 subunit a2)
- ANK1 (ankyrin 1)
- EPB41L2 (erythrocyte membrane protein band 4.1 like 2)
- HNF4G (hepatocyte nuclear factor 4 gamma)
- KLHL20 (kelch like family member 20)
- COPS8 (COP9 signalosome subunit 8)
- FERMT2 (FERM domain containing kindlin 2)
- CAMKK2 (calcium/calmodulin dependent protein kinase kinase 2)
- RNMT (RNA guanine-7 methyltransferase)
- AURKA (aurora kinase A)
- HLA-DMB (major histocompatibility complex, class II, DM beta)
- APOF (apolipoprotein F)
- CSF2 (colony stimulating factor 2)
- SMC1A (structural maintenance of chromosomes 1A)
- DTX2 (deltex E3 ubiquitin ligase 2)
- TJP1 (tight junction protein 1)
- DNTTIP2 (deoxynucleotidyltransferase terminal interacting protein 2)
- DYRK2 (dual specificity tyrosine phosphorylation regulated kinase 2)
- HUNK (hormonally up-regulated Neu-associated kinase)
- ENPP1 (ectonucleotide pyrophosphatase/phosphodiesterase 1)
- NRXN2 (neurexin 2)
- APBA1 (amyloid beta precursor protein binding family A member 1)
- ANGPTL2 (angiopoietin like 2)
- ARL8B (ARF like GTPase 8B)
- GET3 (guided entry of tail-anchored proteins factor 3, ATPase)
- BBIP1 (BBSome interacting protein 1)
- CETN1 (centrin 1)
- PWP1 (PWP1 homolog, endonuclein)
- GNL3L (G protein nucleolar 3 like)
- EPS8L1 (EPS8 signaling adaptor L1)
- F8 (coagulation factor VIII)
- EI24 (EI24 autophagy associated transmembrane protein)
- C1QA (complement C1q A chain)
- VWA7 (von Willebrand factor A domain containing 7)
- XK (X-linked Kx blood group antigen, Kell and VPS13A binding protein)
- NAXD (NAD(P)HX dehydratase)
- PTPN21 (protein tyrosine phosphatase non-receptor type 21)
- CA12 (carbonic anhydrase 12)
- AHCYL2 (adenosylhomocysteinase like 2)

Down-regulated or lower (123):
AIMP2, AKR1C1, ALMS1, ALX3, AOAH, AOX1, APOBEC3F, ARF1, ARHGAP15, ARHGAP44, ATF7IP, ATF7IP2, ATOX1, ATP2C2, ATP5F1E, ATP6V1D, BAG3, BBIP1, BCR, BEX4, BPESC1, BRAP, CAD, CASP3, CBS,
CDC42, CDC42EP2, CENPM, CFLAR, CHAT, CLIC3, CLK4, COASY, COPB2, CPE, CPEB1, DDX18, DDX3X, DDX60, DMP1, DNPH1, DOCK9, DPY19L2P2, EFCAB14, EIF1, EIF4A1, EPAS1, EPB41L2, EYA2, FAM50A,
FGFR3, FKBP1A, FPGS, GART, GATA3, GHRHR, GNG11, GPAA1, GZMB, HLA-DRA, HNRNPA3, HNRNPA3P1, IDS, IMPG2, INHBA, ITSN1, KCNH4, KCNJ12, KCNK15, KDM4B, KDSR, KNOP1, LHX1, LHX2, LOC100499177,
MACF1, MAPKAPK2, MICALL1, MYO10, NALF2, NFX1, NPRL2, NRAS, NUSAP1, PCM1, PHC1, PIK3C3, PLA2G4A, PLSCR2, PLSCR4, PMAIP1, PNLIPRP1, PODNL1, PPP1R13L, PRR15L, PTPRA, RBFOX1, RECK, RFX5, RHOV,
RNF39, SEC61A2, SGF29, SHLD2, SIKE1, SLC29A1, SLC30A10, SLC38A6, SMNDC1, SNAPC3, SNTB2, SNX3, SSTR3, TCF21, TIAM1, TIMM9, TMEM242, TMEM267, TPD52L2, TPM1, TRAM2, WSB1, ZNF839
